CPC006 SKMEL28 6H-arachidonyl trifluoro-methyl ketone-80.0
Homo sapiens, Enrichr library LINCS L1000 Chem Pert

Set type: genes differentially expressed after treatment with a drug or compound
Resource: https://clue.io/

Up-regulated or higher (154):
ABCD3, ADCY2, ADGRE5, ADH5, AK2, AKAP8L, AMDHD2, AP2S1, APEH, APOE, APOOL, AQP1, ARHGAP33, ARHGAP35, ARL4D, ARL6IP1, ARPC2, ASRGL1, ATP5F1D, ATP5MJ, AURKA, BAP1, BCL7C, BCLAF1, BSPRY,
C11orf71, C1orf116, C5, CALM3, CALU, CBLL1, CCDC59, CCKBR, CCL25, CCND2, CCR9, CD44, CDC27, CDC40, CEACAM21, CEP104, CHD8, CLEC16A, CLN5, CNOT6, COCH, COPZ2, CORO1A, CYP2D6, DGCR11,
DICER1, DKFZP434A062, DSG2, DYNC1LI1, DYSF, ECH1, ELF5, EN1, ENTREP3, EPS8, ETV2, FBXO9, FOXC2, GLP2R, GPR107, GPR22, GRIK1, GTF2E2, H2BC4, H2BC8, HADHA, HEMK1, HNF4G, HOMER2, HSP90B1,
HSPH1, HUNK, HUS1, IGHM, ISOC1, ITCH, ITM2B, JMJD7, KCND3, KHDRBS3, KIAA0485, KIF18B, KIRREL1, KLHL20, LAP3, LDLRAP1, LONP2, LOX, MAP2K2, MAU2, MEIS3P1, MT1G, MTMR7, NABP1, NBR1,
NCR3, NOLC1, NOS3, NOX4, NOX5, NPHP4, NPTN, NPTX1, NREP, NUP93, ODR4, OGG1, OR10H2, OSGIN1, P2RY14, P2RY2, P4HA2, PAGR1, PHGDH, PLGRKT, PPCDC, PPP6R1, PRCP, PTK2B, PTPRF,
RACGAP1, RAD50, RASL12, RBCK1, RBPJ, RETREG2, SASH3, SFI1, SMYD3, SUB1, TADA3, TAF1A, TALDO1, TANC2, TBC1D1, TCF20, TCP10L3, TLR5, UBE2C, UBQLN2, UTP14A, VDAC1, ZNF586, ZNF783, ZNF787,
ZNF79, ZNHIT2, ZNHIT3, ZNHIT6

Down-regulated or lower (44):
GOLPH3, ING1, BLVRA, CAMSAP1, BHLHE40, TSPAN4, ASF1B, MTERF3, LPGAT1, ARHGAP33, CHAT, CAPRIN2, HESX1, AKT3, NGRN, CYP2A7, MX2, AURKA, BCAT1, ADK, EIF4G1, DENND3, CAPN1, BBIP1, ALDH3B1,
AXIN1, PLPP1, AMBN, GPAA1, SYPL1, RRP1B, INF2, CACNB1, CUL9, TNFRSF11A, STAT5B, CIAO1, PIK3R4, MAPKBP1, CTTN, ASAP3, CELF2, ASS1, SUV39H1
